drofenine-6776
Homo sapiens, Harmonizome dataset CMAP Signatures of Differentially Expressed Genes for Small Molecules

Set type: small molecule perturbation
Association: gene-small molecule associations by differential expression of gene following small molecule perturbation
Measurement: gene expression by microarray

Increased expression (100):
ADAMTS13, APOE, ARAP1, ATAT1, ATF3, BAAT, BIRC3, BMP1, CALD1, CD58, CD70, CDK13, CHKB, COX6A2, CXCR4, DCTN1, DDIT4, DDX60, DOCK5, DOP1B, EGR1, EHBP1L1, ELP1, ELSPBP1, FBXO4,
FGF18, FOS, FSCN3, FUT7, GBP1, GJA9, GPC3, GSAP, H1-4, HIVEP3, ICAM1, IFIT1, IFIT2, IFIT3, IGHG1, IL17RC, IL6R, IRF9, ITPR1, JAK2, JAKMIP2, KANSL1L, KAT6A, KIR3DX1, KLHL24,
LAMC2, LOC157562, LONRF3, LRRC8B, LYST, MAFF, MED25, MMP19, N4BP1, NF1, NFIB, NPAS3, NSD3, NUPR1, OAS1, OAS2, OASL, PARD6B, PDE6C, PDLIM5, PGAP1, PIGQ, PLEC, PLXND1, PMAIP1,
PRDM2, PRKCE, RIGI, RMND5A, RND1, RREB1, SCGB2A2, SEMA6B, SLC9A7, SPON2, SSTR5, SVEP1, TAF1, TBC1D2B, TCF3, TGFBR3, TJAP1, TJP3, TLR2, TMEM158, TNFAIP3, TTC38, VASH2, VWA5A, WDR62

Decreased expression (97):
CCDC134, TGFB3, ZNF442, HSPA1L, ITGA2, ERMAP, SORBS3, ANXA2P3, NEK11, CHST7, ANKRD40, A4GALT, PDE12, KLHL12, PCDH12, TSPYL2, OVGP1, ACAD10, KLHL28, RNF170, CRYBG3, SLC25A23, ERN2, ZNF35, USB1,
B4GALNT1, ETAA1, LHPP, RAB30, MFAP2, CBX4, LGALS4, FMO4, TNS2, XAB2, BBS1, ENTPD5, SCRN3, CFD, CCDC88C, KLHL26, SPATA7, CPPED1, ZNF573, CYP2B7P, MAN2C1, ABCA7, TCTN1, DAGLA, CNNM1,
MEFV, CDK3, EDC3, RFXAP, TBL3, ACTG2, CBL, BMP4, TCHH, TRAIP, LOC730101, CHRM3, IPO13, SETD1A, FA2H, ELAVL3, STMN3, CIDEB, MTERF1, KDM5C, THNSL1, SPRR2B, NHERF2, SPRY2, INTS11,
SYCP2, MINDY1, PYCR3, FLT4, CD82, CRY2, NPL, ARC, SLC37A1, LYRM9, JMJD4, GTF2I, GNG4, GSTCD, GPR27, RIBC2, NIPAL2, ZW10, RHBG, ZDHHC14, WDR91, CIDEC
